Organism: Homo sapiens
Source: Harmonizome dataset NIBR DRUG-seq U2OS MoA Box Gene Expression Profiles
Set type: drug perturbation
Association: gene-drug perturbation associations by differential expression of gene following drug perturbation
Measurement: gene expression by RNA-seq

Increased expression (362):
SERPINB2, ATP6V0B, HMGA1, MMP9, HRNR, TGM2, MT2A, SIGLEC15, TIMP1, TNIP1, MFSD2B, KISS1, CXCL8, ID3, NFKBIA, PFN1, SAA2, FOXD1, SPHK1, SSR3, PPIF, SYTL3, TM4SF1, SLC25A37, SNU13,
EFHD2, SDC4, RANGAP1, PSMD2, PLAUR, IL32, NFKBIE, CD59, FKBP1A, IL4I1, CTSB, IL1A, CXCL3, ITPA, SPRR2D, SMAGP, ARPC1B, MPRIP, GSTO1, LINC02762, SCG5, CIB1, MYEOV, BOP1, EXOSC4,
ETV4, SOD2, ADRM1, TMEM147, SERPINA1, UPP1, NDUFAF8, MMP10, SHC1, TOMM34, PSMB7, TIMM13, PSMG3, TMEM132A, ATP5MC1, IL24, EEF1AKMT4, IFITM3, TMEM205, TRAF1, CLMB, PRELID1, ID1, COTL1, NUDC,
FOSL1, EBNA1BP2, NEDD4L, RELB, PTX3, SELENOM, KCNMA1, MMP3, LETM2, SRMS, CTSS, BIK, GPR176, ARPC4-TTLL3, DUS1L, EXTL3, PHC2, CD63, DCDC2C, CAPN2, NME1, EIF4EBP1, ZNRD2, G0S2, CSNK1E,
KRT15, ITGB5, FAU, CSF2, CCL3, PRR20G, WWC1, TMEM208, UBA52, MRPS34, PFDN2, DNMBP, TAGLN3, TMEM158, SSR4, IFRD2, EIF3C, PPP1R18, MAP2K3, SYNGR2, CSNK2B, IRAK1, GPR3, CD44, COL22A1,
TSPO, DCTPP1, ERCC1, TPD52L2, LSM7, BIRC3, FST, AREG, ENTR1, LAMC2, FXYD5, RNASEK, AUP1, GRAMD1B, NAA10, MVP, ETV5, GMFG, IDH3G, NUDT5, ERRFI1, GPATCH4, LRRC8A, NFKB2, MT1H,
SHISA5, ANTXR2, CDC123, WDR74, NTMT1, NOP56, TMEM200A, OAF, PI3, MDH2, VEGFC, CASP4, PRDX5, RAN, KRT18, IKBKE, ROBO4, SQSTM1, FJX1, HLA-E, MEAK7, SZRD1, SCO2, SLC25A19, ALG3,
CTPS1, KIFC3, MRPL15, SLCO4A1, NOP16, MRPL12, AGTRAP, ALPL, FARSA, ZNF593, RNF145, IPO4, EREG, GLRX, CDC37, IMP4, ATAD3B, GUK1, TPM2, ZBED2, TMEM109, GADD45GIP1, HSP90AB1, HSPA8, PPP6R1,
VSTM1, EVA1A, TUBA1C, SEC61A1, MAPKAPK3, PLPP2, IL7R, AVPI1, SLC20A1, PSMB5, DMAC1, PLAU, RRP9, ABHD14A-ACY1, BID, POLD2, OPTN, LAMA1, TSPAN4, SLC43A3, RPS19BP1, PES1, COMMD5, VGF, FASTKD4,
LRRFIP1, EPHA2, EMG1, PTRH1, OXLD1, HGS, PSMG4, PSMC5, PXDN, ASL, FHOD1, RRP1B, PSMC3, POLR1D, LPXN, TANK, CFHR1, PPP1R15A, NCLN, RPLP2, EMC6, HDAC5, DCUN1D5, POLR3A, PSMB3,
ZNHIT1, TNFAIP3, AMDHD2, FN1, TSPAN5, NPM3, TMBIM6, IL23A, MTLN, POU2F2, CD82, MRTO4, STX1A, MGAT4B, TTLL12, SRPX, TRMT61A, PPY, LSM2, QSOX1, PPP1R14B, C8orf33, COL13A1, CIAO1, VPS25,
MAFF, DHX37, SF3B5, PLEC, ELOA, DDX41, EMILIN2, KCNG1, ADGRE1, M6PR, MAOA, SH2D5, PTGES3L-AARSD1, EIF6, SCAMP3, IFITM2, CISD1, CYP1A1, CLDN1, POLR3K, PSMB1, NEK7, LSM10, OSBP2, TRAP1,
EIF3G, TRMU, INF2, SERPINB8, SYNJ2, ZC3H12A, B3GAT3, PSME2, RAC2, PPIB, UBC, NIBAN2, EGFR, KCNH8, NHP2, TXNL4A, MRPL52, FIS1, RHOC, CLUH, NLE1, DCBLD2, VGLL4, FMNL1, UBB,
PSMB8, SLC25A21, DENR, NDUFB9, CKMT1A, MT1X, SLC27A4, WDR54, SNX8, FBXW5, GADD45A, HDAC9, RPL23, MRPL21, IPO7, TWNK, RFTN1, DUSP7, ADAMTS6, PDCD11, FGF5, MFAP5, TPST1, NDUFS5, RHBDF2,
LRRC59, TTC9B, UQCC3, AIMP1, CTSC, CAPN15, EFR3B, MCRIP1, PHB2, ISG20, SUPT5H, SPNS1

Decreased expression (577):
PDLIM1, KRT17, TMSB4X, TPM1, SMIM29, CLPTM1L, CRYAB, EDN2, LOXL4, HAPLN1, PMEPA1, S100A10, TNNI3, BMP4, CPA4, MAGED1, MDK, KRT80, TAGLN, GSN, LMCD1, PCLO, CXCL14, CALB2, GADD45B,
ALOX5, SSC4D, CLU, CRABP2, LOXL1, ERG28, SPARC, COL1A1, MARCKSL1, FSTL1, AP1M2, GSTM4, CREB3L1, NPPB, DKK3, CNN1, MYL9, ADGRG1, ACKR3, C1orf198, HSPB1, DNAJB2, FOXS1, FADS2, GXYLT2,
ANXA8L1, KRT75, GLIPR2, REXO2, METRNL, DYSF, PDXK, TMEM37, RAB7B, TCP11L1, HCFC1R1, CXXC5, RHOB, MAB21L4, SLC12A7, QPRT, LAMA5, IGFBP5, GPC4, JUND, SDC1, GNAS, L1CAM, SNRPN, FHL2,
SELENOW, RNF187, CLDN4, IMPA2, APLP1, GPC1, TNNT2, CADM3, MMP24, MFAP2, SERPINE1, C5orf46, SYNPO, TUFT1, COL16A1, MN1, SNAPC1, SERPINH1, GALNT17, TCF7L1, PFDN1, FXYD6-FXYD2, MINDY4, PKIB, TNNT1,
IDH2, PDLIM2, FDXR, RHOBTB3, STMN1, DOK7, DDAH2, NPPC, TINAGL1, WNT11, LOC102724023, DNAJC1, FLOT1, RARRES2, OLFML3, MAGED2, UBL4A, TK1, STRA6, PXDC1, RAB11FIP4, FDFT1, MSMO1, KBTBD4, CYFIP2,
SOX4, GLIS2, SYNGR3, PARD6G, TRIM16, RAB11FIP1, RBP1, ALDH3B1, DHCR7, PLK2, HSD17B4, ARHGEF40, FOLR2, ABHD4, CD70, PCOLCE, SMAD6, SDR39U1, GP6, DAAM2, LDLRAD4, AMPH, RTL8A, ARL6IP1, SPEG,
KLF13, SLC25A1, LYPD1, KRT81, SH3D19, PDLIM7, F2R, LONP1, CNN3, KRT8, SEMA3B, SH3BP5, ARF5, ASS1, UCP2, GABARAP, EPHB2, CCDC3, ANXA10, GDE1, TXNRD2, SCD, CLIC3, P4HA2, SNTA1,
MISP, CPA5, NANOS1, FZD2, TCEAL2, C6orf15, NECTIN4, LFNG, NOTCH3, SSH3, GALNT2, CHMP4B, COL5A1, AKIP1, WBP1, C1QTNF12, FOXN3, PHGDH, TADA3, KREMEN2, GPX1, FSCN1, GAMT, HAUS4, THY1,
RTL8C, WNT5B, HRCT1, PLAC9, NXN, TMEM98, TRO, RTN4R, TP53I11, WNT6, TUBB2B, PBX1, IGFBP7, NEURL1B, WBP1L, PTMS, TUBB2A, ENC1, JPH3, ZXDB, FBXO2, ANAPC15, CAVIN1, MAGED4B, C19orf33,
AHNAK2, NCAPD2, TUBB, NDN, SDC2, SPTAN1, CYB5A, PODNL1, BOK, TENT5B, EVL, SEPTIN6, DDHD2, TRIM58, USP22, BAIAP2, TPT1, SYTL1, PSRC1, GLS2, NMU, ERBB2, EHD2, PLCD1, BIRC5,
CCM2, SDC3, TMEM200C, TGFBI, CLIP3, DDB2, PLCXD1, NUPR1, PLPP4, FRMD5, CDKN2D, SLC22A17, ENAH, PHLDB1, C1QL1, NME4, FKBP9, NEDD9, RAB32, PTK7, TIMP3, ZNF467, KLC4, PGM1, SH3BGRL,
KIAA1671, HDAC6, FUZ, NCK2, TMEM97, SYCP2, TAGLN2, SUMO2, CGB8, MYL6, NENF, FTL, TRAPPC1, RAD23B, HMGB2, MIDN, MXRA8, IQSEC2, SOX18, THRA, COL18A1, GAS6, CRIP2, RAB15, MVK,
CBX2, LMBR1, SUGCT, NCAPG, NINJ1, CBX1, C8orf82, LRRC20, TMSB15B, CDKN3, PKP2, DIPK1A, MUSK, ABLIM1, PHPT1, RNF20, CSTB, COBL, ELAVL1, CNPY4, CCDC167, FCGRT, HADH, PIANP, TGM1,
KANK2, SGPL1, SOCS1, PCLAF, TRIM5, RHOA, ZCCHC24, KCNMB4, NREP, TRIM35, KHDRBS1, TP53I3, CRLF1, PPM1D, LIMS2, MOB3B, ASPHD2, RPS27L, SYNGR1, C14orf132, HNRNPA0, LMNB2, DECR2, EEF1A2, TAX1BP1,
BCAS4, COMMD6, SLC29A4, ATF7IP, SERPINB6, CALM3, DNAJB1, PLCE1, FAM89B, PXMP2, PTP4A3, DHCR24, ITSN1, NIPSNAP1, ZNF627, ADD1, CRMP1, PRKCA, EPB41L5, MXD3, TARDBP, MVD, MAP1B, SELENOH, TSPAN3,
PHF1, PRUNE1, ACSF2, CDKN1C, SLC6A16, C11orf71, SH3PXD2A, CYTH3, GPX3, NF2, ALDOC, PAFAH1B3, NAXE, PALM, MRGBP, MRPL33, HTR1D, SNX18, CALM1, JUP, TRAPPC6A, WFDC2, DHRS2, ARL2BP, AP2M1,
BMP1, HINT2, TNFSF9, NCALD, ZNF568, CYTL1, SMARCC2, CARD10, TNS1, ZCRB1, ZMYM3, CGB3, ACTG1, PVR, DCHS2, ELMOD3, PPP1R13L, NANOS3, MESD, HDAC11, ADAMTS15, PTN, CTXN1, CPNE2, TP53INP1,
ADD3, SS18, HNRNPA2B1, CCDC85C, ECH1, HPS4, TOP2A, NCOA6, TEAD2, PCBP4, LHPP, CORO2A, LRRC75B, ORMDL3, KIF3C, SOAT2, CCNK, SHC2, CMBL, MCAM, RNPEP, TENM2, HNRNPUL1, EEF1A1, NUP210,
RAB26, ARVCF, CUL4B, RCAN3, GSTZ1, FZD4, PINK1, ARL8A, SREBF2, DPF1, MTMR3, CLCF1, SMARCD3, IGFBP6, RASSF2, ALPP, PTOV1, EDIL3, PSD3, LRIG1, HNRNPDL, DHRS4L2, MAST2, VAMP5, EDEM2,
SYT17, ROGDI, MAP3K20, SULT1A4, ZKSCAN2, TSPAN31, MLF2, GPT2, POTEF, TMEM94, OSBPL10, RHBDL3, TRIM6-TRIM34, GTF3C1, CD151, TERF2, MPC2, FAM47E-STBD1, NEK6, CBX5, RAP2B, C1QTNF2, FAM20C, A1BG, ERP29,
ARHGAP29, UBR5, EFCAB14, ARL4D, MTRF1L, AP2A1, CYS1, C11orf96, KIF2A, SNX17, DVL2, ATP6AP1, APLP2, SYT12, FAM114A1, RARG, KLK6, TUB, CSRNP2, DIXDC1, GNB1, STYX, SLC9D1, AOPEP, RABAC1,
PCED1A, LYPD6, CACFD1, TXNDC15, HES6, AP1G2, CCNF, TULP3, ANKRD2, PNMA6A, SAC3D1, ALKBH7, APOBEC3C, CARHSP1, WIPF2, TREH, SPACA6, SLC39A11, BCL2L2-PABPN1, CPSF1, HSD17B8, KIF20A, GUCY1A2, NUCKS1, PLAC8,
CDC42, SAE1, PRICKLE1, HMGB3, TSLIG3B, KIFC2, GPX4, CEP70, PRICKLE2, UBE2L6, CDKN1B, DRC10, MYH9, MYH10, RUSC1, SCX, SIK3, SLC25A10, GNAI2, SKA2, ZNF281, AXIN2, BCAM, ST6GALNAC6, NADK2,
ZBTB25, SERPING1

Gene list: AB-85-JR73_0.1uM
Dose=0.1uM, 4-(3-Pyridin-2-yl)(1H)-pyrazol-4-yl quinoline, TbetaR-I) Inhibitors;Inhibitors of Signal Transduction Pathways;Activin Receptor Like Kinase 5 (ALK5;p38 MAPK Inhibitors targeting TGFBR1, MAPK13 (Novartis, 447966)
Link: https://pubchem.ncbi.nlm.nih.gov/compound/447966
